A549 PRACINOSTAT 100NM 72H
Homo sapiens, Enrichr library Sciplex Drug Perturbation Signatures 2025

Set type: genes differentially expressed after treatment with a drug or compound
Resource: https://jaspar.elixir.no/

Up-regulated or higher (500):
AAK1, ABHD12, ACTN1, ADAM23, ADAMTS10, ADAMTS6, ADGRV1, AFF1, AFF4, AGO3, AHNAK2, AKAP6, AKR1B1, AKT3, ALPK2, ANK2, ANK3, ANKLE2, ANKRD13C, ANKRD28, ANKRD44, ANTXR1, AP1S3, APBB2, APP,
ARF4, ARHGAP18, ARHGAP24, ARHGAP26, ARHGAP9, ARHGEF28, ARHGEF3, ARID5B, ARL4C, ASAP1, ATP1B1, ATRX, ATXN1, AUTS2, AZIN2, B4GALT1, BAIAP2L1, BBX, BCL2L1, BDNF, BHLHE40, BICC1, BLTP1, BMERB1, BMP6,
BMPR1B, BNIP3L, C1D, C5, CACNA1D, CACNB4, CACNG7, CADM1, CADM2, CALD1, CAMK1D, CAMKMT, CAPN8, CASK, CCDC88A, CD44, CDH2, CDK6, CEACAM1, CEACAM19, CEMIP2, CEP112, CEP350, CFAP44, CHGB,
CHST11, CKAP4, CLDN2, CLU, CNNM1, CNTN1, COL18A1, COL4A2, COL4A5, COL4A6, COL5A2, COPA, CPA6, CPM, CPNE4, CPT1A, CRIM1, CRLS1, CSTPP1, CTIF, CTNNA2, CTSD, CUX1, CWC27, CYP24A1,
CYSTM1, DCBLD1, DCBLD2, DCP1A, DHX32, DHX57, DIAPH2, DISC1, DLC1, DNAAF11, DNAH14, DNAJB1, DNAJC22, DNM3, DOCK1, DOCK3, DOCK4, DOCK5, DPYD, DST, DUSP16, DZIP1, ECE1, EFR3A, EGFR,
EGR1, EHBP1, EIF4G3, ELL2, EML4, ENSA, EPHB2, EPHX1, ERC2, ETF1, EXOC6B, EXT2, EYA3, F5, FAM107B, FAM222B, FAT1, FBN2, FBXL20, FBXO11, FBXO16, FCGBP, FGD6, FHIT, FHL2,
FN1, FNBP1, FNDC3B, FOSL1, FOXN3, FOXP1, FRMD3, FRMD5, FRYL, FSTL4, GAA, GAB2, GABRB3, GALNT1, GALNT10, GDE1, GLI2, GLS2, GNPTAB, GOLM1, GOLM2, GPCPD1, GPX2, GRAMD1A, GRIN2B,
GSK3B, GSTCD, GUCY1A2, HDAC8, HECTD4, HELZ, HIBADH, HIF1A, HIP1, HLA-E, HLTF, HM13, HOMER2, HOOK3, HPGD, HSP90B1, HSPG2, HUWE1, IER3, IGF1R, IGF2BP2, IGFBP4, IGFBP5, IGFBP7, IL18,
IL6ST, INPP4B, INVS, ITGA3, ITGAV, ITGB1, ITGB4, KCNT2, KDM5B, KDM7A, KIF3C, KIFC3, KLF6, KLF7, LCLAT1, LHFPL2, LIMA1, LIMCH1, LINGO2, LIPH, LOC102724023, LPP, LRBA, LRRFIP1, LSAMP,
LSM14A, LSR, LTBP1, LTBP4, LXN, MACROD2, MAGI2, MAML2, MAML3, MAP1B, MAP4K4, MAPK8, MAPKAP1, MARK3, MAVS, MBNL1, MEGF8, MELTF, METTL15, MFGE8, MGLL, MICU1, MKLN1, MLEC, MMD,
MNAT1, MON2, MRC2, MRTFA, MSN, MTCL1, MYCBP2, MYH9, MYO1D, MYO1E, NAV1, NBEA, NBEAL1, NCEH1, NCKAP1, NCKAP5, NCOA7, NCOR2, NDRG1, NEDD4, NEDD9, NFIA, NHS, NINL, NKD1,
NPEPPS, NPLOC4, NR1D2, NR3C1, NR4A1, NR4A3, NR6A1, NREP, NRG1, NRP2, NSMCE2, NTN4, NTRK3, NUAK2, NXPE3, OLFM2, OS9, OSBPL10, PACS1, PALLD, PAPPA, PAQR5, PARD3, PARD3B, PARM1,
PBX1, PCMTD1, PCNX2, PCSK5, PDE1C, PDE4D, PDK4, PDLIM5, PDXK, PGM2L1, PGRMC2, PHF21A, PHKB, PHLDB2, PIAS1, PICALM, PIGL, PIK3CA, PIKFYVE, PIP5K1A, PLA2G4A, PLCB1, PLCB4, PLCE1, PLD5,
PLEKHH2, PLPP3, PON2, PPARG, PPFIBP1, PPM1G, PPM1H, PPP3CA, PRAG1, PRELID2, PRICKLE2, PRKAA2, PRKD2, PRKN, PROCR, PRSS23, PSD3, PTBP3, PTGS2, PTPN14, PTPRF, PTPRM, RAB1A, RAB3B, RAD51B,
RAI14, RALGAPA2, RAP1GAP2, RARRES1, RASA2, RB1CC1, RDX, RERE, RERG, RICTOR, RIMS2, RNF220, RNF24, RNF43, RORA, RPL13A, RPL15, RPL18, RPL27A, RPL37A, RPS16, RPS19, RPS21, RPS6KC1, RPS8,
RSF1, RSRP1, SAMD12, SARAF, SCARB2, SCD5, SCFD1, SCMH1, SCN9A, SDK1, SDK2, SEC22A, SECISBP2, SEL1L, SEMA3C, SERPINE1, SESTD1, SFMBT2, SFT2D2, SFTPA2, SH3PXD2A, SH3PXD2B, SIPA1L1, SKAP2, SKIL,
SLC16A3, SLC23A1, SLC2A13, SLC2A3, SLC35B4, SLC35F3, SLC38A1, SLC38A2, SLC38A9, SLC6A4, SLIT3, SLMAP, SLX4IP, SMC6, SMIM14, SMIM29, SMOC1, SMYD3, SNAP25, SNAPC1, SNX25, SOX4, SP3, SPINT2, SPPL3,
SRP54, SSH1, ST6GALNAC3, STIM1, STRBP, STXBP5, SUCO, SYT1, SYTL2, TACC1, TAF2, TANC2, TAOK3, TASP1, TAX1BP1, TBC1D19, TBC1D32, TBC1D8, TBL1X, TESC, TGFB2, TGFBI, THOC2, THSD7A, TIPARP,
TMBIM6, TMCC1, TMEM106B, TMEM245, TMEM41B, TNFAIP8, TNFSF15, TNS3, TNS4, TOM1L2, TP63, TPM1, TPM4, TRA2A, TRAM1, TRIM2, TRIM9, TRIO, TSPAN14, TTC3, TUFM, TYW1B, UACA, UBASH3B, UNC13A,
UNC5D, URB1, UTRN, VCAN, VCL, VEZT, VMP1, VOPP1, VPS13C, VWA8, WASHC4, WWC1, XPR1, YWHAZ, ZBTB38, ZC3HAV1, ZFP36L1, ZKSCAN1, ZMAT4, ZMIZ1, ZMYND8, ZNF280D, ZNF516, ZNF609, ZSWIM5

Down-regulated or lower (500):
ABCC1, ABCC2, ABCC3, ACACA, ACSL3, ACTN4, ACTR3, ADAM10, ADAM9, ADCY8, ADCY9, ADNP, AFG3L2, AGR2, AKAP12, AKR1B10, AKR1C1, AKR1C2, AKR1C3, ALDH1A1, ALDH2, ALDH3A1, ANLN, ANXA1, ANXA2,
ANXA4, APPBP2, AQR, ARF1, ARHGAP11B, ARHGAP21, ARHGAP42, ARHGEF11, ARIH1, ARMH3, ASH1L, ASPH, ASPM, ATAD2, ATAD5, ATP2A2, AVL9, B4GALT4, BARD1, BAZ1A, BAZ1B, BAZ2B, BCAS3, BFAR, BLVRB,
BPTF, BRCA1, BRCA2, BRI3BP, BRIP1, BTBD7, BZW2, CA12, CACNA2D1, CAMK2D, CAPNS1, CCAR1, CCDC91, CCSER2, CCT3, CCT4, CCT6A, CCT7, CDC42BPB, CDC42EP4, CDCA2, CDR2, CELF1, CENPE, CENPF,
CENPK, CENPP, CEP95, CERS6, CHPT1, CKAP5, CLINT1, CLIP1, CLOCK, CLTC, CMIP, CNOT10, CNTNAP3B, COG4, COPS3, COX5A, COX8A, CPLANE1, CPLX2, CPNE8, CRADD, CSDE1, CST1, CTCF, CTDSPL,
CYP4F3, DAG1, DAPK1, DARS1, DCAF6, DCAF7, DENND4C, DENND5A, DGKG, DHDDS, DHRS3, DHTKD1, DHX15, DHX30, DHX9, DIS3L, DLG1, DMXL2, DNA2, DNAAF9, DNAJC5, DNM2, DNMT1, DOCK10, DPP8,
DRC8, DSPP, DYRK1A, E2F3, ECHDC1, ECT2, EFNA5, EGLN1, EIF3D, EIF4EBP1, EIF4G1, EIF5, EIF5AL1, ENO1, EPB41, EPB41L1, EPRS1, ERRFI1, ESYT2, EVL, EXOC4, EXOSC5, EYA4, FADS2, FAF1,
FAF2, FAM120A, FAM174B, FANCA, FANCI, FANCL, FASN, FBXO17, FLNA, FLNB, FNBP4, FOXK2, FOXO3, FTL, FYCO1, G3BP2, GABPB2, GAPDH, GCLC, GCLM, GEN1, GGNBP2, GLG1, GLIS3, GMDS,
GNB1, GNE, GNPDA1, GPBP1, GPR135, GPRC5A, GSR, GTF2I, H4C3, HECW1, HGD, HNRNPC, HNRNPF, HNRNPR, HSP90AA1, HSP90AB1, IARS1, IBTK, IGFBP3, IGSF11, IL6R, IMMP2L, IQGAP1, IRS2, ITSN2,
JMJD1C, KANSL1, KDM3B, KHSRP, KIF11, KIF13A, KIF13B, KIF18B, KIF21A, KIF4A, KIF5B, KLF3, KLF5, KLHL22, KMT2C, KNTC1, KPNA2, KPNB1, KRT18, KRT7, KRT8, KRT81, KYNU, L2HGDH, LARP4B,
LDHA, LGR4, LIMD1, LIN52, LITAF, LOC112694756, LRIF1, LRP8, LRPPRC, LRRK2, LYPLA1, MAP3K20, MAP3K3, MAP3K8, MCPH1, MCU, MED13, METTL16, MGST1, MGST3, MIS18BP1, MKI67, MLH3, MLLT3, MLPH,
MPHOSPH9, MPRIP, MSI2, MTDH, MTFMT, MTRFR, MUC5AC, MVP, MYO10, MYO18A, MYO19, MYOF, NAA15, NAA25, NACC2, NANS, NAP1L1, NCAPD2, NCAPG, NCAPG2, NCOA3, NEB, NEIL3, NEO1, NF1,
NFATC2IP, NFATC3, NFIB, NOL11, NOP58, NPM1, NQO1, NRDC, NRIP1, NRP1, NSD2, NSD3, NSRP1, NT5C2, NUCKS1, NUSAP1, NVL, OPA3, OPHN1, OSBPL3, OSGIN2, P4HB, PA2G4, PAFAH1B1, PARP4,
PBRM1, PCM1, PCYOX1, PDE10A, PDE8A, PFN1, PHACTR4, PHC3, PHF20, PHGDH, PHIP, PHLPP1, PIGU, PIK3CB, PIP4K2B, PIR, PKM, PLCH1, PLEC, PLEKHA6, POLA1, POLK, POLR1A, POTEF, PPP1R10,
PPP1R13B, PPP2R5E, PPP4R1, PPP6R2, PRC1, PRDX1, PRKAA1, PRKDC, PRP4K, PRPF3, PRPF38B, PRPF6, PRR11, PRRC2C, PSEN1, PSMF1, PTGES3, PTMS, PTPN11, PUM2, PYGB, RAB10, RAB33B, RABL6, RAD18,
RAI1, RARB, RBFOX3, RBM25, RBM47, RBPMS, REV3L, RLF, RNASE12, RNASE3, RNF19A, ROCK1, RPAP2, RPL30, RPL7L1, RPLP1, RPN2, RPS14, RPTOR, RSL1D1, S100A4, S100A6, SBNO1, SCAF11, SCAF8,
SCAP, SEPTIN9, SERPINA2, SETD1B, SETD5, SF3B3, SGMS1, SH3D19, SHANK2, SHMT1, SIK3, SIPA1L3, SLC1A5, SLC25A2, SLC39A11, SLC3A2, SLC7A11, SLC7A5, SLC7A6, SLTM, SMAD3, SMAD6, SMARCC1, SMC1A, SMIM44,
SMOX, SNRPA, SNRPB, SNRPD2, SOS1, SPATS2L, SPIDR, SPOP, SQSTM1, SREBF1, SREK1, SRGAP1, SRPK1, SSRP1, ST3GAL2, ST6GAL2, STIL, SUCLG2, SUPT16H, SUPT6H, SYNE2, TALDO1, TARS1, TBC1D22A, TBC1D5,
TBCD, TBCE, TCF12, TCF25, TCF7L2, TFPI, TGFBR2, THRAP3, TKT, TLK1, TMEM117, TMEM87A, TMOD3, TMPO, TMSB10, TMTC2, TNFRSF1A, TNPO1, TOMM70, TOP2A, TP53, TPI1, TPM3, TPR, TPX2,
TRAF3, TRAPPC9, TRIM33, TRIM37, TRIP12, TRPM7, TRRAP, TSC22D1, TTC7A, TTF2, TTL, TUBA1B, TUBB, TXLNA, TXN2, TXNRD1, U2SURP, UBC, UBE2D2, UBE2D3, UBE2E3, UBE2O, UBR3, UBTF, UGDH,
URI1, USP9X, VAPA, VAV3, VCP, VDAC2, VIM, VPS53, VPS72, WDR43, WDR62, WSB1, WWOX, XPO1, XRCC5, XRCC6, YWHAE, YWHAG, ZBTB20, ZFAND6, ZFR, ZFX, ZNF146, ZNF638, ZRANB3
